Organism: Homo sapiens
Source: Enrichr library Table Mining of CRISPR Studies
Set type: hits from tables of published CRISPR screens

Genes (25):
DUSP21, DUSP10, DUSP4, DUSP14, STYXL2, DUSP28, DUSP11, DUSP12, DUSP19, DUSP9, DUSP22, DUSP1, DUSP18, DUSP5, DUSP3, DUSP15, DUSP8, DUSP5P1, DUSP23, DUSP7, DUSP13B, DUSP26, DUSP16, DUSP6, DUSP2

Set: Syo pazopanib dusps result resistant, PMC5368598 (Table2)
Study: PMC5368598
